Gene list: AA-02-FS13_1uM
Species: Homo sapiens
Database: Harmonizome dataset NIBR DRUG-seq U2OS MoA Box Gene Expression Profiles
Description: Dose=1uM, Benzylhydrazine (Novartis, 11157)
Link: https://pubchem.ncbi.nlm.nih.gov/compound/11157
Set type: drug perturbation
Association: gene-drug perturbation associations by differential expression of gene following drug perturbation
Measurement: gene expression by RNA-seq

Increased expression (4):
- COX6B1 (cytochrome c oxidase subunit 6B1)
- ROMO1 (reactive oxygen species modulator 1)
- RPS27 (ribosomal protein S27)
- NDUFC2 (NADH:ubiquinone oxidoreductase subunit C2)
